Organism: Homo sapiens
Source: Harmonizome dataset Carcinogenome Chemical Perturbation Carcinogenicity Signatures
Set type: small molecule perturbation
Association: gene-small molecule perturbation associations by differential expression of gene following small molecule perturbation
Measurement: gene expression by L1000 assay

Increased expression (17):
NOTCH1, NOSIP, LYN, CSK, CIAO3, P4HTM, CHAC1, PRKCH, ICAM1, HERC6, CGRRF1, AXIN1, EPHA3, NR1H2, CREG1, NMU, PTK2

Decreased expression (14):
LDHD, NT5DC2, LOC124907782, TARBP1, DERA, CDC25B, VAT1, ERC2, PECR, NGRN, VDAC1, CCNB2, ITGB1BP1, HLA-DMA

Gene list: CRCGN012_HEPG2_24H:J01
trisodium 5-oxo-1-(4-sulfonatophenyl)-4-[(e)-(4-sulfonatophenyl)diazenyl]-2,5-dihydro-1h-pyrazole-3-carboxylate 20.58 um perturbation at 24 h in HEPG2 (Carcinogenome)
